# LJP009 A549 24H-RAF 265-0.04

Organism: Homo sapiens
Source: Enrichr library LINCS L1000 Chem Pert
Set type: genes differentially expressed after treatment with a drug or compound
Resource: https://clue.io/

Up-regulated or higher (5):
TUSC3, LOC100505650, GSTT1, PHGDH, PODXL

Down-regulated or lower (2):
BGN, DUSP5
